Organism: Homo sapiens
Source: Harmonizome dataset Carcinogenome Chemical Perturbation Carcinogenicity Signatures
Set type: small molecule perturbation
Association: gene-small molecule perturbation associations by differential expression of gene following small molecule perturbation
Measurement: gene expression by L1000 assay

Increased expression (30):
PPARG, RELB, CCDC92, RPL39L, SPAG4, LGMN, STK10, UGDH, ABHD4, TIMM22, APBB2, NFKB1, ID2, DHRS2, MMP1, CORO1A, SLC16A7, FPGS, LPL, CXCL13, EMC8, DNM2, ID1, UEVLD, LOC128031832,
UPK3B, ADRB2, BMP5, LRP5, NR1H3

Decreased expression (39):
- MSMO1 (methylsterol monooxygenase 1)
- HMGCS1 (3-hydroxy-3-methylglutaryl-CoA synthase 1)
- PPIC (peptidylprolyl isomerase C)
- NUSAP1 (nucleolar and spindle associated protein 1)
- CLTB (clathrin light chain B)
- GGCT (gamma-glutamylcyclotransferase)
- LSM5 (LSM5 homolog, U6 small nuclear RNA and mRNA degradation associated)
- DSG1 (desmoglein 1)
- KRT2 (keratin 2)
- PAIP1 (poly(A) binding protein interacting protein 1)
- MAP4K4 (mitogen-activated protein kinase kinase kinase kinase 4)
- CYP4F2 (cytochrome P450 family 4 subfamily F member 2)
- LORICRIN (loricrin cornified envelope precursor protein)
- KBTBD2 (kelch repeat and BTB domain containing 2)
- PARG (poly(ADP-ribose) glycohydrolase)
- FOXRED2 (FAD dependent oxidoreductase domain containing 2)
- AHNAK2 (AHNAK nucleoprotein 2)
- PTPRZ1 (protein tyrosine phosphatase receptor type Z1)
- EGR3 (early growth response 3)
- REG1A (regenerating family member 1 alpha)
- SLC5A1 (solute carrier family 5 member 1)
- JMJD1C (jumonji domain containing 1C)
- ATP5PF (ATP synthase peripheral stalk subunit F6)
- TGM5 (transglutaminase 5)
- KDM3A (lysine demethylase 3A)
- PDZK1IP1 (PDZK1 interacting protein 1)
- KLK8 (kallikrein related peptidase 8)
- SERPINB4 (serpin family B member 4)
- SETBP1 (SET binding protein 1)
- PLK2 (polo like kinase 2)
- STEAP1B (STEAP family member 1B)
- CBX3 (chromobox 3)
- UBXN2B (UBX domain protein 2B)
- TRIP4 (thyroid hormone receptor interactor 4)
- ABCG5 (ATP binding cassette subfamily G member 5)
- EPHX3 (epoxide hydrolase 3)
- CBX1 (chromobox 1)
- ENDOU (endonuclease, poly(U) specific)
- CASP1 (caspase 1)

Gene list: CRCGN017_MCF10A.TP53.M_24H:G24
4-(methylnitrosamino)-1-(3-pyri?dyl)-1-butanol 10.9 um perturbation at 24 h in MCF10A.TP53.M (Carcinogenome)
